CPC013 MCF7 6H-BRD-K06765193-10.0
Homo sapiens, Enrichr library LINCS L1000 Chem Pert

Set type: genes differentially expressed after treatment with a drug or compound
Resource: https://clue.io/

Up-regulated or higher (114):
- FGA (fibrinogen alpha chain)
- C6orf62 (chromosome 6 open reading frame 62)
- C11ORF48
- ZNHIT1 (zinc finger HIT-type containing 1)
- STIMATE (STIM activating enhancer)
- APBA1 (amyloid beta precursor protein binding family A member 1)
- ERG (ETS transcription factor ERG)
- BNC2 (basonuclin zinc finger protein 2)
- REG1CP (regenerating family member 1 gamma, pseudogene)
- MTHFD2 (methylenetetrahydrofolate dehydrogenase (NADP+ dependent) 2, methenyltetrahydrofolate cyclohydrolase)
- DMWD (DM1 locus, WD repeat containing)
- FAM234B (family with sequence similarity 234 member B)
- HSPH1 (heat shock protein family H (Hsp110) member 1)
- IFNA2 (interferon alpha 2)
- HNF4G (hepatocyte nuclear factor 4 gamma)
- AKR1B1 (aldo-keto reductase family 1 member B)
- MBNL1 (muscleblind like splicing regulator 1)
- PNLIPRP2 (pancreatic lipase related protein 2 (gene/pseudogene))
- ZWINT (ZW10 interacting kinetochore protein)
- COMMD8 (COMM domain containing 8)
- DCAF10 (DDB1 and CUL4 associated factor 10)
- CDHR1 (cadherin related family member 1)
- LAP3 (leucine aminopeptidase 3)
- SMYD3 (SET and MYND domain containing 3)
- BRAP (BRCA1 associated protein)
- ZNF586 (zinc finger protein 586)
- ENOX2 (ecto-NOX disulfide-thiol exchanger 2)
- CD40 (CD40 molecule)
- KHDRBS3 (KH RNA binding domain containing, signal transduction associated 3)
- EGFR (epidermal growth factor receptor)
- HOMER2 (homer scaffold protein 2)
- ADCY2 (adenylate cyclase 2)
- IGHM (immunoglobulin heavy constant mu)
- PCDH7 (protocadherin 7)
- LYRM1 (LYR motif containing 1)
- PLCE1 (phospholipase C epsilon 1)
- HEMK1 (HemK methyltransferase 1, mitochondrial release factors N(5)-glutamine)
- ZNF84 (zinc finger protein 84)
- EDA (ectodysplasin A)
- SIRT3 (sirtuin 3)
- SYNGR3 (synaptogyrin 3)
- DICER1 (dicer 1, ribonuclease III)
- ARF6 (ARF GTPase 6)
- DDX18 (DEAD-box helicase 18)
- AQP1 (aquaporin 1 (Colton blood group))
- HSP90B1 (heat shock protein 90 beta family member 1)
- OTOF (otoferlin)
- B3GALT1 (beta-1,3-galactosyltransferase 1)
- CACFD1 (calcium channel flower domain containing 1)
- LOXL1 (lysyl oxidase like 1)
- CRY2 (cryptochrome circadian regulator 2)
- ERGIC3 (ERGIC and golgi 3)
- PTK2B (protein tyrosine kinase 2 beta)
- FOXD3 (forkhead box D3)
- KAT7 (lysine acetyltransferase 7)
- ANXA2P2 (annexin A2 pseudogene 2)
- SH3BP5 (SH3 domain binding protein 5)
- MAPKAPK5-AS1 (MAPKAPK5 antisense RNA 1)
- CDH3 (cadherin 3)
- AMZ2 (archaelysin family metallopeptidase 2)
- ADH5 (alcohol dehydrogenase 5 (class III), chi polypeptide)
- AMDHD2 (amidohydrolase domain containing 2)
- ABAT (4-aminobutyrate aminotransferase)
- JPT2 (Jupiter microtubule associated homolog 2)
- ZNF93 (zinc finger protein 93)
- PRR5 (proline rich 5)
- MBNL2 (muscleblind like splicing regulator 2)
- SLC27A3 (solute carrier family 27 member 3)
- PWP1 (PWP1 homolog, endonuclein)
- DTL (denticleless E3 ubiquitin protein ligase adapter)
- ALDOB (aldolase, fructose-bisphosphate B)
- ZC3H7B (zinc finger CCCH-type containing 7B)
- CEP76 (centrosomal protein 76)
- GPC1 (glypican 1)
- ELAC2 (elaC ribonuclease Z 2)
- CYLD (CYLD lysine 63 deubiquitinase)
- FAM149B1 (family with sequence similarity 149 member B1)
- GPR22 (G protein-coupled receptor 22)
- ASRGL1 (asparaginase and isoaspartyl peptidase 1)
- NALF1 (NALCN channel auxiliary factor 1)
- CCR9 (C-C motif chemokine receptor 9)
- POU5F1P4 (POU class 5 homeobox 1 pseudogene 4)
- MELK (maternal embryonic leucine zipper kinase)
- TLCD3A (TLC domain containing 3A)
- TRIM13 (tripartite motif containing 13)
- CRTC3 (CREB regulated transcription coactivator 3)
- ITGB3 (integrin subunit beta 3)
- CPD (carboxypeptidase D)
- AASS (aminoadipate-semialdehyde synthase)
- ERLIN1 (ER lipid raft associated 1)
- ZP2 (zona pellucida glycoprotein 2)
- KLHL21 (kelch like family member 21)
- PKP3 (plakophilin 3)
- BCAN (brevican)
- APOE (apolipoprotein E)
- EPOR (erythropoietin receptor)
- GPR107 (G protein-coupled receptor 107)
- DPYSL3 (dihydropyrimidinase like 3)
- ABCA1 (ATP binding cassette subfamily A member 1)
- NR2F6 (nuclear receptor subfamily 2 group F member 6)
- ZNF839 (zinc finger protein 839)
- RBMS1 (RNA binding motif single stranded interacting protein 1)
- PSMA7 (proteasome 20S subunit alpha 7)
- ZNF10 (zinc finger protein 10)
- TMEM258 (transmembrane protein 258)
- HEG1 (heart development protein with EGF like domains 1)
- UBQLN2 (ubiquilin 2)
- SPACA9 (sperm acrosome associated 9)
- ZNRF4 (zinc and ring finger 4)
- PPCDC (phosphopantothenoylcysteine decarboxylase)
- CCL25 (C-C motif chemokine ligand 25)
- PRY (PTPN13 like Y-linked)
- IL16 (interleukin 16)
- ZRSR2 (zinc finger CCCH-type, RNA binding motif and serine/arginine rich 2)

Down-regulated or lower (56):
- ASMT (acetylserotonin O-methyltransferase)
- DAXX (death domain associated protein)
- TMEM97 (transmembrane protein 97)
- CREB3L1 (cAMP responsive element binding protein 3 like 1)
- CCDC33 (coiled-coil domain containing 33)
- EBP (EBP cholestenol delta-isomerase)
- CALM1 (calmodulin 1)
- CD4 (CD4 molecule)
- LILRB3 (leukocyte immunoglobulin like receptor B3)
- FERMT2 (FERM domain containing kindlin 2)
- BAHD1 (bromo adjacent homology domain containing 1)
- GPR161 (G protein-coupled receptor 161)
- DNAH6 (dynein axonemal heavy chain 6)
- COPB2 (coat protein complex I subunit beta 2)
- CUL9 (cullin 9)
- ACAD8 (acyl-CoA dehydrogenase family member 8)
- ST8SIA3 (ST8 alpha-N-acetyl-neuraminide alpha-2,8-sialyltransferase 3)
- DNASE1L1 (deoxyribonuclease 1 like 1)
- COX7C (cytochrome c oxidase subunit 7C)
- NALF2 (NALCN channel auxiliary factor 2)
- ARID5B (AT-rich interaction domain 5B)
- CNOT8 (CCR4-NOT transcription complex subunit 8)
- PDE4DIP (phosphodiesterase 4D interacting protein)
- WIPF2 (WAS/WASL interacting protein family member 2)
- CD3G (CD3 gamma subunit of T-cell receptor complex)
- ITGA2B (integrin subunit alpha 2b)
- SPAG7 (sperm associated antigen 7)
- ADD3 (adducin 3)
- PPP1R7 (protein phosphatase 1 regulatory subunit 7)
- AAK1 (AP2 associated kinase 1)
- DNTTIP2 (deoxynucleotidyltransferase terminal interacting protein 2)
- ASCL3 (achaete-scute family bHLH transcription factor 3)
- FBLN2 (fibulin 2)
- AGXT (alanine--glyoxylate aminotransferase)
- GNPAT (glyceronephosphate O-acyltransferase)
- CPA2 (carboxypeptidase A2)
- OXCT1 (3-oxoacid CoA-transferase 1)
- DHRS12 (dehydrogenase/reductase 12)
- KAT8 (lysine acetyltransferase 8)
- ADRB2 (adrenoceptor beta 2)
- ATG9A (autophagy related 9A)
- YRDC (yrdC N6-threonylcarbamoyltransferase domain containing)
- CELA2B (chymotrypsin like elastase 2B)
- ALDOC (aldolase, fructose-bisphosphate C)
- KLHL27 (kelch like family member 27)
- OAZ2 (ornithine decarboxylase antizyme 2)
- CACNB1 (calcium voltage-gated channel auxiliary subunit beta 1)
- COPS8 (COP9 signalosome subunit 8)
- FUBP1 (far upstream element binding protein 1)
- CD163 (CD163 molecule)
- GAR1 (GAR1 ribonucleoprotein)
- EIF4B (eukaryotic translation initiation factor 4B)
- G3BP1 (G3BP stress granule assembly factor 1)
- NQO2 (N-ribosyldihydronicotinamide:quinone dehydrogenase 2)
- CCHCR1 (coiled-coil alpha-helical rod protein 1)
- ASB1 (ankyrin repeat and SOCS box containing 1)
